# CPC006 PC3 24H-forskolin-10.0

Organism: Homo sapiens
Source: Enrichr library LINCS L1000 Chem Pert
Set type: genes differentially expressed after treatment with a drug or compound
Resource: https://clue.io/

Up-regulated or higher (22):
- NOS3 (nitric oxide synthase 3)
- CASP10 (caspase 10)
- ASMT (acetylserotonin O-methyltransferase)
- ARL2BP (ARF like GTPase 2 binding protein)
- PHKB (phosphorylase kinase regulatory subunit beta)
- CLN3 (CLN3 lysosomal/endosomal transmembrane protein, battenin)
- ALDH3A1 (aldehyde dehydrogenase 3 family member A1)
- AFF1 (ALF transcription elongation factor 1)
- AK2 (adenylate kinase 2)
- CLN5 (CLN5 lysosomal BMP synthase)
- AMACR (alpha-methylacyl-CoA racemase)
- LLPH (LLP homolog, long-term synaptic facilitation factor)
- ARTN (artemin)
- CASKIN2 (CASK interacting protein 2)
- MCM3 (minichromosome maintenance complex component 3)
- ERG (ETS transcription factor ERG)
- DUSP1 (dual specificity phosphatase 1)
- ATP1A1 (ATPase Na+/K+ transporting subunit alpha 1)
- ERGIC3 (ERGIC and golgi 3)
- GCAT (glycine C-acetyltransferase)
- BHLHE40 (basic helix-loop-helix family member e40)
- CLCNKB (chloride voltage-gated channel Kb)

Down-regulated or lower (13):
RAB11FIP2 EIF4B SLC5A6 EZH2 ASRGL1 CARTPT CCND1 ATRAID SLC27A3 CNOT7 CHD8 CNMD BDH2
